Gene set: epirubicin 30nM GSE54326 mcf7:228
Species: Homo sapiens
Database: Enrichr library MCF7 Perturbations from GEO
Study: GSE54326
Set type: genes differentially expressed in MCF7 cells after a perturbation
Resource: http://www.ncbi.nlm.nih.gov/geo/

Up-regulated or higher (290):
AARS1, ABHD17C, ACKR3, ADIRF, ADM, AGR2, AKR1C3, ALCAM, ANAPC13, APOD, ARCN1, ARPC1A, ARPC3, ATP1B1, ATP5MF, ATP5PD, ATP6AP2, ATP6V1G1, B2M, BCAS1, BMS1P1, BRI3, BST2, BUD31, C12orf56,
CA2, CALML5, CAP1, CAPZA2, CBX4, CCDC34, CCNO, CCR6, CDH1, CDKN1A, CEACAM6, CEP20, CHMP5, CITED2, CKAP4, CMC2, COX17, COX4I1, COX5A, COX6C, COX7A2L, COX7B, COXFA4, CPE, CST3,
CTSV, CUEDC1, CYB5B, CYBA, CYC1, CYSRT1, DBNDD2, DDX5, DECR1, DEPTOR, DKK1, DNAJA1, DNAJA4, DNAJB11, DSTN, DUSP19, DYNLT3, EBAG9, EEF1A1, EEF1A2, EID2B, EIF2AK2, EIF4A2, ELF3, ELOB,
EMC7, ERAP2, FBP1, FEZ2, FOXA1, FOXC1, GABARAPL2, GABPB2, GATA3, GDF15, GGCT, GINS2, GJC1, GLG1, GNB1, GPER1, GPNMB, GTPBP4, H1-2, H2AJ, H2BC12, H2BC5, H4C8, HELZ2, HIGD1A,
HLA-DRB1, HLA-DRB3, HLA-DRB6, HS3ST3A1, HSP90AB1, HSPA1A, HSPA1B, HSPA8, HSPD1, HSPH1, IFI27, IFI6, IFIT1, IFITM1, IFITM2, IFITM3, IGFBP4, IL18, IRAK1, IRF9, ISG15, ISG20, ISOC1, IST1, ITGAV,
ITM2B, ITPK1-AS1, JUND, JUP, KCNH6, KDELR2, KIF21A, KLF4, KLK11, KRT13, KRT19, KRT6A, KRT80, LAP3, LASP1, LDHB, LGALS3BP, LILRB3, LITAF, LOC100128288, LOC729603, LRP10, LRRC74BNL, LTBR, LYN,
MALSU1, MAP1LC3B, MAPK6, MLPH, MRPL33, MRPL41, MSMB, MSRB1, MTDH, MUCL1, MXD1, MYL12A, MYL12B, MYOF, NCOA4, NDUFAB1, NDUFB3, NDUFV2, NECAB1, NET1, NFKBIA, NOMO2, NOP10, NQO1, NT5C2,
NUCB2, OAZ1, OCIAD2, OPN3, ORC6, OST4, P4HB, PABPC1, PAM16, PAPSS2, PARP9, PCLAF, PDCD7, PDE4C, PDXDC1, PERP, PLA2G10, PLIN3, PLOD3, PNPO, POLR1D, PPM1G, PRR13, PRSS23, PSMB10,
PSMC2, PSMD7, PSME1, PSME2, PTGER4, PTMA, PTS, RAB10, RACK1, RAMP2-AS1, RHOBTB3, RN7SL1, ROCK2, RPL18A, RPL19P12, RPL30, RPS12, RPS20, RPS26, RPS27L, RPS28, RRP7BP, S100P, SAMD9, SAT1,
SEC11C, SEC23B, SELENOF, SEPTIN9, SERPINA3, SERPINB6, SHISA5, SLC12A2, SLC2A10, SLC35B1, SLC35C1, SLC38A1, SLC38A2, SNAR-A1, SNHG5, SOX2, SOX3, SPANXA1, SPANXA2, SPATS2L, SPINK7, SPRR3, SQSTM1, SRRM2, SSR4,
STARD10, STAT1, STC1, STC2, SYBU, SYTL2, TACSTD2, TAP1, TBX2, TCAF1, TFF1, TFRC, TGFBI, TH, THEM6, TIMP1, TMEM14C, TMEM238, TMEM59, TMEM64, TNFRSF12A, TOB1, TRIP6, TSLIG3A, UBE2L6,
UGDH, VAMP8, WBP11, WBP2, XBP1, XPNPEP3, XTBD1, ZDHHC7, ZFAND2A, ZMAT3, ZMYND8, ZNF486, ZNF549, ZNF674, ZNF876P

Down-regulated or lower (310):
LAIR1, EEF1B2, TMEM147, RAB25, TUBB3, PLS3, PMEPA1, TOP2B, SNRPA1, MED6, RPSA, RRAGA, RUSC1, VDAC3, YWHAH, SNRPB, TST, PSMC6, NOP53, HMGB2, GNPDA1, TXN, RPL27, ID3, PRPF3,
SNX3, MGP, C12orf57, DNLZ, PSMD6, EFHD1, ROMO1, SUMO3, CDC20, RPS4X, CDV3, MARCKS, RPL21, MRPS21, HDDC2, UBB, ATP5MC2, HIGD2A, LMBR1, CETN2, UBE2E1, NBPF9, NHP2, BASP1, SUN2,
PRELID1, TFF3, TUBB4B, RANBP1, MRPL24, RDH11, KTN1, RBBP7, TBCA, LMO4, HSP90B1, KRTCAP2, NDUFB8, SHISA2, RPL4, KPNA2, UROS, CD24, CD81, TUBB, GMFB, NOL7, RPL17, ECHS1, MYB,
PTTG1IP, RPS21, PCMT1, YBX3, RPS29, SSU72, ALDH9A1, NPC2, AKR7A2, ILF2, IER3, QARS, PLOD2, HMGN1, POLE3, ASPM, RPL5, SNRPD2, RTRAF, KPNB1, PIK3R2, HDGF, ANP32B, SOD1, ATP5ME,
DNAJC9, PHGDH, NOL11, HNRNPA1P10, BUB3, PSMB7, CCNI, RPL36AL, CD99, RPL13A, EMD, DYNLT1, CAP2, CALM3, JTB, SCD, PRMT3, PKIB, TMEM258, MIF, CKS2, PSMB6, PAM, SPTSSB, ARL6IP1,
PSMA1, TCP1, TRMT5, VKORC1, AURKA, THOC7, BMP7, ANXA5, SRSF2, RPS8, CCT3, PSMB4, PSMD4, EEF1G, CEBPB, ZFYVE21, NINJ1, DDT, YWHAQ, SLC44A1, GPX4, ATP5F1A, GLO1, SET, FASN,
PALLD, PTBP3, STRA13, RPS9, PFN1, S100A10, RTF2, ERH, CEP15, PRDX6, NUAK1, FAU, LDHA, RPS6KB1, PDXK, MRFAP1, TUBA1B, BAMBI, SLIRP, ASS1, TUBA1C, GTPBP6, S100A11, SRSF9, H2AZ1,
CKS1B, MRPL50, YY1, MARCKSL1, TMED10P1, RPL10A, NAXE, TECR, EIF3L, ATP5MC1, SIVA1, SLC25A6, RPL13AP3, BNIP3, CAV1, RPL6, MT1A, S100A16, RPS3, KRT8, RPL12, TOP2A, PRDX3, RPS13, CRIP2,
ZFP36L2, MRPL18, IDH2, GTF2H5, RHOA, PTBP1, MXD4, UBQLN4, RPS27A, SYNCRIP, DARS1, POLE4, GMPS, TMEM43, ATP5PF, HEATR6, SNRPF, BTG1, SQLE, KRT81, PTTG1, APEX1, KYNU, RPL27A, SEC61B,
RPL26, CDK4, CSE1L, MT2A, LYAR, TRAM1, SLC75A1, HMGN4, DENND10, RPS14, PRICKLE4, TOMM6, DDIT4, WDR83OS, CCNB2, ACO1, PSMG1, G6PD, RPL15, RPL3, LMNA, TUBA1A, EZR, GLRX5, HNRNPD,
TRMT112, FDFT1, ACTG1, FBL, PPP1CC, CLIC3, CDC26, NUCKS1, UBE2C, NPM3, HNRNPAB, NBDY, CDKN3, PUF60, SFT2D1, CD151, PCBP2, PTTG3P, PAPOLA, CDC37, ATP5F1E, RPL7A, SF3B5, FTL, SH3BGRL,
H4C3, LSM3, CALM2, FERMT2, CSTB, IRX3, MYL6, SLC25A39, CDCA5, LAGE3, LAMTOR2, PAFAH1B3, MCM6, EIF4B, RPL8, TUG1, EIF4A3, RAN, PBX3, H3-5, KCTD3, NDUFS5, THBS1, PSMB1, TSEN34,
BEX3, IMP3, YBX1, NDUFA8, PSMC1, HMGN2, EIF3E, LTA4H, GNAS, PLSCR3
